Hyperactive Platelets Aberrant Disrupt GSE143698 1
Mus musculus, Enrichr library RNAseq Automatic GEO Signatures Mouse

Study: GSE143698
Set type: genes differentially expressed between conditions of a GEO RNA-seq study

Up-regulated or higher (250):
1110059E24Rik, Abcb1a, Adgrg5, Angptl2, Arid5a, Asns, Atf4, B3gnt5, Bank1, Baz1a, Bcar3, Bcl11a, Bhlhe40, Birc3, Blk, Blnk, Btla, Cacna1i, Capza1-ps1, Ccl5, Cd19, Cd22, Cd24a, Cd37, Cd72,
Cd74, Cd79a, Cd79b, Cd83, Cdk11b, Cdt1, Cep85, Cers4, Cfap43, Chd7, Chd9, Chst3, Ciart, Ciita, Clk1, Cnbd2, Cnr2, Coq10b, Coq8a, Crem, Ctla4, Cwc25, Cxcr4, Cxcr5, Cyp4f18,
Dbf4, Ddit3, Cr2, Dennd4a, Dennd5b, Dgat1, Dusp10, Dusp16, Ebf1, Eif2ak3, Emb, Endou, Eomes, Erdr1x, Ero1b, Fam107b, Fcer2a, Fcmr, Fcrla, Fcrl1, Ffar1, Fkbp5, Fosb, Fosl2, Gadd45b, Gadd45g,
Gem, Gga2, Gla, Gm8116, Got1, Gpr132, Gramd2b, H2-Aa, H2-Ab1, H2-D1, H2-DMb1, H2-DMb2, H2-Eb1, H2-Oa, H2-Q10, H2-Q2, H2-Q6, H2-T10, H2-T11-ps, H2-T13, H2-T3, H2-T5, H2-T7, H2az1, Haao,
Hba-a1, Hba-a2, Hbb-bs, Hbb-bt, Hes1, Hexim1, Hip1r, Hmga1b, Hs3st1, Hsp90aa1, Hsp90ab1, Hspa1a, Hspa1b, Hvcn1, Icosl, Ifngr1, Igha, Ighd, Ighe, Ighg1, Ighg2b, Ighg2c, Ighg3, Ighm, Ighv1-26,
Ighv1-52, Ighv1-64, Ighv3-6, Igkc, Igkv1-110, Igkv1-135, Igkv10-96, Igkv12-46, Igkv14-111, Igkv16-104, Igkv17-127, Igkv19-93, Igkv2-109, Igkv3-10, Igkv3-12, Igkv3-2, Igkv3-4, Igkv4-55, Igkv4-68, Igkv4-72, Igkv5-39, Igkv6-15, Igkv6-17, Igkv6-23, Igkv6-32,
Iglc1, Iglc2, Iglc3, Iglv1, Il9r, Impact, Irf4, Irs2, Jchain, Jmy, Lcn2, Lrrk2, Ltf, Ly6d, Malt1, Mcpt4, Me3, Mef2c, Mepce, Mideas, Miga1, Mki67, Ms4a1, Mxd1, Myb,
Mzb1, Napsa, Nedd4, Neurl3, Nfkbid, Ngp, Nr4a1, Nr4a2, Nr4a3, Odc1, P2ry10, Pax5, Pdcd1, Per1, Pik3c2b, Plaur, Plcg2, Plk2, Pou2af1, Pou2f2, Ppp3ca, Pxdc1, Rab30, Ralgps2, Ramp3,
Rasgef1b, Rasgrp3, Rbm39, Rel, Rhbdf1, Rlim, Rnf19a, Rnps1-ps, RP23-179K7.3, Rps18-ps3, Rps18-ps6, Rps2-ps10, Rps3a2, S100a8, S100a9, Scd1, Sdc4, Sertad1, Sfn, Siglecg, Sik1, Slc16a6, Slc38a2, Slc3a2, Lat2,
Slpi, Spib, Srgn, Srpk3, St6galnac1, St6galnac2, Stac2, Strc, Swap70, Syk, Syvn1, Tgif1, Tmem131l, Tnfrsf13c, Tob1, Tob2, Tpm3-rs7, Trim7, Vps37b, Xbp1, Ythdc1, Zc3h13, Zfas1, Zfp296

Down-regulated or lower (250):
Hfe, Csf2rb2, C6, Idh1, Cd300ld3, 5830417I10Rik, Abcg3, Gng12, Mtss1, Zeb2, Lasp1, Ccl6, Gda, Marco, Cd302, Ap2a2, Bpifb2, Man1c1, Frmd8, Znrf1, AI607873, Als2cl, Ms4a6c, Tpm3, Ctnnd1,
Srpx2, C1qc, Mras, Entpd4, Pla2g2d, Ncoa4, Rab3il1, Hmox1, Fyb1, Clec4a2, Kcnj16, Ifi206, Cd300ld5, Cbr2, Ctsb, Plxnb2, Mertk, Rab37, Mrc1, Ctss, Sell, H2-T23, Plxnd1, Fcer1g, Klrb1c,
Mob3a, Aldh1l1, Saa3, Ttyh3, Wdfy3, H2-T22, Rgl1, Fth1, Ctsc, Etv5, Nadk, C1qa, Zbtb7b, Clec4a1, Dmpk, Ninj1, Eif2s3y, Cd209f, Glul, P2ry13, Tbc1d2b, Atp1b1, 9930111J21Rik1, Clec10a, Lamp1,
Hk3, Nxpe5, Ddx3y, Gramd1a, Lpl, Rps2, Frmd4b, Csf2rb, Slc12a7, Plod1, Ifi208, Steap3, Nxn, Timd4, Dse, Rasgrp1, Scarb1, Jun, Ccl8, Csf1r, Slc7a7, Dusp7, Bcl11b, Tns1, Mafb,
Jup, Slc29a1, Pla2g15, Lrp1, Klhl9, Sdc3, Acvrl1, Txnip, Ksr2, Ggt5, AI467606, Plekhg5, Itsn1, Arhgef10, Cmklr1, Itm2b, Tgfbi, Bpifb3, Dab2, Ms4a8a, Tmem106a, Slfn5, Tor4a, Selenop, Timp2,
Vsir, Tcf7, Cd5, Tmie, Klhl5, Itgb3, Rpl14-ps1, H2-Q7, Axl, Arl2bp, Slc16a5, Mpeg1, Fcgr1, H6pd, Clec4a3, C4b, Sema4a, Tmem229b, Epb41l1, Grn, St8sia6, Lef1, Lfng, Cdc42se1, Cd4,
Pirb, C3, Lgmn, Shroom3, Acp2, Cd209b, Ms4a6d, Clec4n, Slfn1, Nacc2, Asah1, 1600014C10Rik, Siglech, Rps18, Plbd1, Hmga1, P2ry6, Idh2, Cd300ld, Slc11a1, Eeig1, Cfp, Xdh, Lyz1, Il16,
Cd209d, Myo9a, Ms4a6b, Hpgd, Trf, Folr2, Fam78a, Ehd3, Il7r, Rin2, C1qb, Abca9, App, Ifitm2, Limd2, Cd5l, Fn1, Il22ra2, Ddx17, Rasd2, Tyrobp, Zfp217, Slc40a1, Gpr146, Cd300ld4,
Vcam1, Fcgr3, Prune2, Vipr1, Pak1, Itgam, Wfdc17, Sorcs2, Kank2, Gm6166, Tmem86a, Abcg1, Arl4c, Chil3, Wasf1, Psap, Hsbp1, Grap2, Actn1, Evl, Lyz2, Pglyrp2, Adgre1, Syndig1l, Igf1,
Enc1, Rab11fip5, Cd68, Uty, Capza1, Srcap, Cp, Ccl9, Rxra, Dapk1, Apoe, Pik3ap1, Ehd4, Kbtbd11, Stab2, Treml2, Gfra2, Kdm5d, Prex1, Siglec1, Noct, Ccr2, Rab6b, Igfbp4, Plec
